Screen: Regulation of erythroid maturation in HUDEP-2
Species: Homo sapiens
Database: BioGRID ORCS
Description: Hit genes with a negative log-fold change are under-represented in mature Band3+ vs immature Band3- erythroblasts upon KO, suggesting the gene normally acts as a  positive regulator of erythroid maturation|Hit genes with a positive log-fold change are over-represented in mature Band3+ vs immature Band3- erythroblasts upon KO, suggesting the gene normally acts as a negative regulator of erythroid maturation
Cells: HUDEP-2 (Umbilical cord erythroid progenitor)
Setup: Timecourse, 5 Days
Phenotype: protein/peptide accumulation
Library: CRISPRn UPS targeted library (CRISPRn, knockout, Cas9)
Format: Pool, phenotype screen
Genes scored: 773
Analysis: Log2 Fold Change (L2FC)
Hit criterion: Score.1 (Log2FC) > 1.1 OR Score.1 (Log2FC) < -1.62
Study: Xu P (2021), PMID 33156908

Hits (20):
- FBXO11 (F-box protein 11): Log2FC -2.87
- KMT2D (lysine methyltransferase 2D): Log2FC -2.56
- USP15 (ubiquitin specific peptidase 15): Log2FC -2.12
- KLHL31 (kelch like family member 31): Log2FC -1.88
- NACC1 (nucleus accumbens associated 1): Log2FC -1.73
- TRIM8 (tripartite motif containing 8): Log2FC -1.7
- USP49 (ubiquitin specific peptidase 49): Log2FC -1.69
- USP48 (ubiquitin specific peptidase 48): Log2FC -1.66
- BIRC2 (baculoviral IAP repeat containing 2): Log2FC -1.64
- RNF126 (ring finger protein 126): Log2FC -1.63
- HERC5 (HECT and RLD domain containing E3 ubiquitin protein ligase 5): Log2FC 1.11
- CNOT4 (CCR4-NOT transcription complex subunit 4): Log2FC 1.12
- MARCHF2: Log2FC 1.23
- PCGF5 (polycomb group ring finger 5): Log2FC 1.34
- ZBTB2 (zinc finger and BTB domain containing 2): Log2FC 1.38
- DCAF7 (DDB1 and CUL4 associated factor 7): Log2FC 1.44
- DCAF15 (DDB1 and CUL4 associated factor 15): Log2FC 1.8
- ZBTB7A (zinc finger and BTB domain containing 7A): Log2FC 1.81
- EED (embryonic ectoderm development): Log2FC 1.83
- UHRF1 (ubiquitin like with PHD and ring finger domains 1): Log2FC 3.41
